# BCAP31

Organism: Homo sapiens
Source: Harmonizome dataset CM4AI KOLF21J CRISPRi Gene Perturbation Atlas
Set type: gene perturbation
Association: gene-gene perturbation associations by differential expression of gene A following perturbation of gene B
Measurement: gene expression by RNA-seq

B-cell receptor-associated protein 31. This gene encodes a member of the B-cell receptor associated protein 31 superfamily. The encoded protein is a multi-pass transmembrane protein of the endoplasmic reticulum that is involved in the anterograde transport of membrane proteins from the endoplasmic reticulum to the Golgi and in caspase 8-mediated apoptosis. Microdeletions in this gene are associated with contiguous ABCD1/DXS1375E deletion syndrome (CADDS), a neonatal disorder. Alternative splicing of this gene results in multiple transcript variants. Two related pseudogenes have been identified on chromosome 16. [provided by RefSeq, Jan 2012] (NCBI Entrez Gene Database, 10134)

Increased expression (240):
DMBX1, CARD18, CHRNG, SLC26A1, MGAM2, PCDHB6, CNTNAP4, NCF1, CCNB3, RRAD, SIRPB2, ENPP6, HLX, ZIC4, HOXC4, NR1I3, TRIM60, PCDHB12, KLHL33, LOC390937, PIGZ, SRPX2, COX4I2, LRRC53, ESX1,
GFAP, CD68, FABP12, CX3CR1, TCP11, HBM, TMCO5A, BMP3, OR4D9, OIT3, SLC22A9, KCNE4, C3AR1, GYPB, ARSF, TRIM77, SLC9C2, UNC45B, BIRC3, TPSD1, ABCG5, TDRD9, EDDM3B, SLC10A5, SPATA31G1,
MSANTD5, MINAR2, FYB1, H1-6, SELP, ROPN1B, AVPR1B, RAX2, CAPN9, CD300LF, KASH5, CABCOCO1, LY6S, PNMA6F, SPEGNB, SPDYE8, CPNE8-AS1, CSP2, SMIM35, MEIOSIN, ODAPH, DIPK1C, ZG16, MGAT4D, FFAR1,
LTB, VCX3B, LOC124903317, PGLYRP2, CDSN, PIWIL3, ZNF257, APOBEC4, TPTE, NHLRC4, GATA3, ABCA8, OR2T8, POM121L2, SRGN, FMO2, RSPH4A, SMPX, SAG, CYP4F8, BDKRB1, ZNF441, NHLRC1, BOLA2, SLCO2B1,
CALHM3, OR1B1, FBXO40, NT5C1B, ABCA10, SLC7A4, POTEI, RNF224, C11orf16, RHAG, MYLK2, TRPM8, CYP4F22, GALNT15, RTN4RL1, CPO, GOLGA6A, PRSS2, ADGRA1, PRR35, MYADML2, DQX1, CLDN34, C18orf63, PATE4,
NIM1K, KLK5, CNTD1, FNDC9, DLX2, PHOSPHO1, PRSS37, PAGE4, KLK11, SERPINA3, GPR149, VWA7, DSPP, CALML5, NPR3, HPGDS, GAS2L2, LAMB4, C10orf105, ZCCHC12, GOLGA8N, TEKT5, PPP1R14C, PCDHGB5, MRGPRX3,
KLHL41, LHB, RAB6C, ADRA1B, TGM6, PPP1R3C, ANXA8, ALDH3B2, P2RX1, OR14A2, GABRR2, NRGN, PASD1, ZC3H11B, OR6B1, FGF7, FOXN4, CCNP, NPM2, CCDC77, SETD3, HIPK4, NDUFA7, ZDHHC24, ANKLE2,
MICOS10, CIMAP2, IGSF22, ZNF487, ICOSLG, C12orf76, KLHL12, GALNT8, ARID4B, ATOSA, PPP6R3, ZNF738, GFUS, RUMY4, UQCC6, ELOF1, NUP98, SLF1, NDUFV2, TMEM37, RUNX2, H3C7, NPAP1, MAST4, SCAF8,
CORO7, DNAJC17, HTATIP2, UPF1, CHD1L, METTL4, TNFRSF13C, GGCT, ZNF43, PPP1CA, ARHGAP5, RRP1B, SLC15A1, SEC23IP, TMEM184C, LRP5, LRP2, FEM1A, NUP42, STK35, PCMTD2, PELP1, AP3M1, TUNAR, KIF11,
PDK2, CYYR1, USP16, DISC1, SIAH2, NDFIP1, MTURN, SLC12A8, ANTXR2, EIF4B, DENND2B, SLC38A12, GLCE, PBK, DUSP7

Decreased expression (107):
- TMEM184A (transmembrane protein 184A)
- FBLL1 (fibrillarin like rRNA 2'-O-methyltransferase 1)
- ADIRF (adipogenesis regulatory factor)
- GMFG (glia maturation factor gamma)
- MGARP (mitochondria localized glutamic acid rich protein)
- RAPSN (receptor associated protein of the synapse)
- ASGR2 (asialoglycoprotein receptor 2)
- LRRC43 (leucine rich repeat containing 43)
- PROB1 (proline rich basic protein 1)
- PHYHIPL (phytanoyl-CoA 2-hydroxylase interacting protein like)
- LRRIQ4 (leucine rich repeats and IQ motif containing 4)
- ERAP2 (endoplasmic reticulum aminopeptidase 2)
- IL18R1 (interleukin 18 receptor 1)
- EVPL (envoplakin)
- AGBL4 (AGBL carboxypeptidase 4)
- CPLX4 (complexin 4)
- PTGS1 (prostaglandin-endoperoxide synthase 1)
- IL2RB (interleukin 2 receptor subunit beta)
- POTEJ (POTE ankyrin domain family member J)
- ZC3H11C (zinc finger CCCH-type containing 11C)
- C1orf162 (chromosome 1 open reading frame 162)
- MIA (MIA SH3 domain containing)
- INSRR (insulin receptor related receptor)
- UTS2R (urotensin 2 receptor)
- MESP1 (mesoderm posterior bHLH transcription factor 1)
- HIC1 (HIC ZBTB transcriptional repressor 1)
- CKM (creatine kinase, M-type)
- CLDN9 (claudin 9)
- DUSP9 (dual specificity phosphatase 9)
- FER1L6 (fer-1 like family member 6)
- NKX6-2 (NK6 homeobox 2)
- UNC5CL (unc-5 family C-terminal like)
- C1orf53 (chromosome 1 open reading frame 53)
- RAD21L1 (RAD21 cohesin complex component like 1)
- KANK4 (KN motif and ankyrin repeat domains 4)
- TTLL5 (tubulin tyrosine ligase like 5)
- SAT2 (spermidine/spermine N1-acetyltransferase family member 2)
- ZNF382 (zinc finger protein 382)
- CRTAC1 (cartilage acidic protein 1)
- CALCOCO1 (calcium binding and coiled-coil domain 1)
- TMSB4X (thymosin beta 4 X-linked)
- HNRNPU (heterogeneous nuclear ribonucleoprotein U)
- PRSS50 (serine protease 50)
- HTRA1 (HtrA serine peptidase 1)
- CES3 (carboxylesterase 3)
- ECE2 (endothelin converting enzyme 2)
- BCAP31 (B cell receptor associated protein 31)
- CTR9 (CTR9 component of Paf1/RNA polymerase II complex)
- TMEM127 (transmembrane protein 127)
- PLEKHA5 (pleckstrin homology domain containing A5)
- RP9 (RP9 pre-mRNA splicing factor)
- ZNF800 (zinc finger protein 800)
- IPO7 (importin 7)
- LIMS2 (LIM zinc finger domain containing 2)
- EPN2 (epsin 2)
- ESPL1 (extra spindle pole bodies like 1, separase)
- SERPING1 (serpin family G member 1)
- CREB3L4 (cAMP responsive element binding protein 3 like 4)
- PBX1 (PBX homeobox 1)
- RANBP3L (RAN binding protein 3 like)
- PSTPIP1 (proline-serine-threonine phosphatase interacting protein 1)
- TUBG1 (tubulin gamma 1)
- FAM20C (FAM20C golgi associated secretory pathway kinase)
- TMEM200C (transmembrane protein 200C)
- CLPX (caseinolytic mitochondrial matrix peptidase chaperone subunit X)
- VSIG10 (V-set and immunoglobulin domain containing 10)
- LRRC19 (leucine rich repeat containing 19)
- SLC28A1 (solute carrier family 28 member 1)
- PKD1L1 (polycystin 1 like 1, transient receptor potential channel interacting)
- NEURL1B (neuralized E3 ubiquitin protein ligase 1B)
- CDH9 (cadherin 9)
- GFY (golgi associated olfactory signaling regulator)
- NUDT18 (nudix hydrolase 18)
- NMBR (neuromedin B receptor)
- ARHGAP31 (Rho GTPase activating protein 31)
- TIGD4 (tigger transposable element derived 4)
- MYL11 (myosin light chain 11)
- GDF5 (growth differentiation factor 5)
- MYL5 (myosin light chain 5)
- STOML1 (stomatin like 1)
- DCDC2B (doublecortin domain containing 2B)
- GCKR (glucokinase regulator)
- PLEKHH2 (pleckstrin homology, MyTH4 and FERM domain containing H2)
- DAPL1 (death associated protein like 1)
- CACUL1 (CDK2 associated cullin domain 1)
- OSER1 (oxidative stress responsive serine rich 1)
- SLCO6A1 (solute carrier organic anion transporter family member 6A1)
- FRMD4A (FERM domain containing 4A)
- OLFML3 (olfactomedin like 3)
- ADAM15 (ADAM metallopeptidase domain 15)
- NDUFA13 (NADH:ubiquinone oxidoreductase subunit A13)
- IER3IP1 (immediate early response 3 interacting protein 1)
- ZMAT1 (zinc finger matrin-type 1)
- RCBTB2 (RCC1 and BTB domain containing protein 2)
- HS3ST5 (heparan sulfate-glucosamine 3-sulfotransferase 5)
- CFAP210 (cilia and flagella associated protein 210)
- CCL26 (C-C motif chemokine ligand 26)
- NUDT15 (nudix hydrolase 15)
- DNAJB5 (DnaJ heat shock protein family (Hsp40) member B5)
- RBFOX1 (RNA binding fox-1 homolog 1)
- PLEKHG4 (pleckstrin homology and RhoGEF domain containing G4)
- CNST (consortin, connexin sorting protein)
- TEKT3 (tektin 3)
- NINJ1 (ninjurin 1)
- TMEM232 (transmembrane protein 232)
- IFITM3 (interferon induced transmembrane protein 3)
- FAM8A1 (family with sequence similarity 8 member A1)
